Organism: Homo sapiens
Source: CM4AI KOLF21J CRISPRi Gene Perturbation Atlas, Harmonizome

Up-regulated genes (215):
ABLIM3, ACE2, ACTR6, ADIPOR1, ADRB3, AKAP3, ALOX15, ANKRD62, ARHGDIG, ARL5C, ASB4, ASB9, ASGR2, BAD, BAIAP3, BAX, BIRC7, BSND, BSX, C20orf204, C22orf42, CACNA1C, CALR3, CAMK2A, CAMTA1,
CAPN3, CATSPERZ, CCDC138, CCDC42, CCDC62, CCL5, CCNG1, CD48, CD5, CD6, CD8B2, CELA3A, CFAP141, CFB, CHFR, CIB1, CIB4, CIMIP2A, CLDN5, CLEC6A, CMPK2, COX7A1, CRYGN, CSNK2A2IP, CSTA,
CTDSPL, CTF1, CYP2B6, DCST1, DDN, DEXI, DGAT2L6, DLL4, DLX4, DNAH12, DPEP1, DUOX2, DUSP23, EBI3, EFCAB3, EHD2, EPHB3, ERICH2, ERVW-1, FABP3, FAM131C, FCN1, FFAR4, FITM1, FKBP1B,
FOXI2, FPR1, FRMPD2, GATA4, GBX1, GFI1, GFPT2, GLT1D1, GLUD2, GPR101, GPR35, GPRC5A, GYPE, GZMM, H2AC11, H4C12, HLA-G, HUS1B, INPP4A, INTS1, ITGAL, ITK, IZUMO1, JADE3, JAML,
KASH5, KCNA3, KCNJ16, KIAA2012, KICS2, KIF4B, KLF1, KRT86, LAMP3, LINGO3, LMX1A, LOC124904542, LRP4, LRRC56, LTBP2, LVRN, MAGI3, MANSC4, MB, MEF2D, MEI1, MOG, MS4A15, MTTP, MYOC,
NDN, NDRG1, NELFB, NPIPB15, NPNT, NTSR2, NUMB, NUTM2A, NXPE1, NXPE4, OC90, OR51M1, OR6B1, PAGE4, PAIP2, PALS1, PANX2, PCDHB10, PCP2, PDCD10, PIK3R6, PLA2G4F, POLR2D, POMT1, PON1,
POU4F1, PPP1R3C, PRH2, PRMT7, PRRT1B, PTPN20, RBMXL2, RFNG, RGPD4, RIOK1, ROBO4, SAXO5, SERPINB4, SERPINB8, SFTA2, SIGLEC14, SIX3, SLC29A4, SLC39A6, SLC6A18, SLC6A6, SLCO2B1, SMCO3, SMG1, SMIM43,
SOD2, SOHLH1, SPRR1B, SPRY3, SST, STAT6, STRN, SULT1C3, TAS1R1, TAS2R50, TBX10, TEKT5, TESPA1, TEX29, TEX38, TGM4, THAP2, TLR9, TMEM250, TNFRSF10B, TPSD1, TSPAN19, TTC9B, TTF2, UNC50,
UQCR10, VMA22, VPS52, VWA2, WDR24, XPO6, YIPF7, ZAR1, ZMYND15, ZNF254, ZNF503, ZNF529, ZNF726, ZNF775, ZNF831

Silenced gene: PABPC5
